Organism: Homo sapiens
Source: Enrichr library LINCS L1000 Chem Pert
Set type: genes differentially expressed after treatment with a drug or compound
Resource: https://clue.io/

Up-regulated or higher (78):
- ADRA1D (adrenoceptor alpha 1D)
- ADSS2 (adenylosuccinate synthase 2)
- AGO2 (argonaute RISC catalytic component 2)
- APOA1 (apolipoprotein A1)
- ARHGAP6 (Rho GTPase activating protein 6)
- ARL2BP (ARF like GTPase 2 binding protein)
- ARRB2 (arrestin beta 2)
- ASMTL (acetylserotonin O-methyltransferase like)
- ATP2A3 (ATPase sarcoplasmic/endoplasmic reticulum Ca2+ transporting 3)
- CAPN10 (calpain 10)
- CASP1 (caspase 1)
- CD84 (CD84 molecule)
- CD86 (CD86 molecule)
- CDK16 (cyclin dependent kinase 16)
- CERS4 (ceramide synthase 4)
- CHTOP (chromatin target of PRMT1)
- COPS8 (COP9 signalosome subunit 8)
- COQ8A (coenzyme Q8A)
- COX7A2 (cytochrome c oxidase subunit 7A2)
- CRB1 (crumbs cell polarity complex component 1)
- CRISP3 (cysteine rich secretory protein 3)
- DDB2 (damage specific DNA binding protein 2)
- DLGAP2 (DLG associated protein 2)
- DMD (dystrophin)
- DMP1 (dentin matrix acidic phosphoprotein 1)
- DSTNP2 (DSTN pseudogene 2)
- DTNA (dystrobrevin alpha)
- EDA2R (ectodysplasin A2 receptor)
- EGFR (epidermal growth factor receptor)
- ERG28 (ergosterol biosynthesis 28 homolog)
- FAM184A (family with sequence similarity 184 member A)
- FAM234B (family with sequence similarity 234 member B)
- FOXC2 (forkhead box C2)
- GTF2H2B (general transcription factor IIH subunit 2B (pseudogene))
- HAVCR1 (hepatitis A virus cellular receptor 1)
- HCG4 (HLA complex group 4)
- IPO7 (importin 7)
- KCNK1 (potassium two pore domain channel subfamily K member 1)
- KLHL27 (kelch like family member 27)
- L1CAM (L1 cell adhesion molecule)
- LOX (lysyl oxidase)
- LOXL1 (lysyl oxidase like 1)
- MBNL1 (muscleblind like splicing regulator 1)
- MYL9 (myosin light chain 9)
- MYO1F (myosin IF)
- NPC1 (NPC intracellular cholesterol transporter 1)
- NPEPL1 (aminopeptidase like 1)
- NR0B1 (nuclear receptor subfamily 0 group B member 1)
- NRXN2 (neurexin 2)
- NRXN3 (neurexin 3)
- NTRK1 (neurotrophic receptor tyrosine kinase 1)
- OGFOD2 (2-oxoglutarate and iron dependent oxygenase domain containing 2)
- PKLR (pyruvate kinase L/R)
- PKP3 (plakophilin 3)
- PLEKHH3 (pleckstrin homology, MyTH4 and FERM domain containing H3)
- PLXDC1 (plexin domain containing 1)
- PLXNA1 (plexin A1)
- RAB3GAP2 (RAB3 GTPase activating non-catalytic protein subunit 2)
- RAD50 (RAD50 double strand break repair protein)
- REEP4 (receptor accessory protein 4)
- RGS5 (regulator of G protein signaling 5)
- RPA1 (replication protein A1)
- RPL18 (ribosomal protein L18)
- SIKE1 (suppressor of IKBKE 1)
- SLC25A46 (solute carrier family 25 member 46)
- SLC3A2 (solute carrier family 3 member 2)
- SOX11 (SRY-box transcription factor 11)
- SPACA9 (sperm acrosome associated 9)
- STAT5B (signal transducer and activator of transcription 5B)
- STUB1 (STIP1 homology and U-box containing protein 1)
- TAF1A (TATA-box binding protein associated factor, RNA polymerase I subunit A)
- TBC1D31 (TBC1 domain family member 31)
- TCTA (T cell leukemia translocation altered)
- TIPARP (TCDD inducible poly(ADP-ribose) polymerase)
- TRIM13 (tripartite motif containing 13)
- WNT7A (Wnt family member 7A)
- WSB2 (WD repeat and SOCS box containing 2)
- XBP1 (X-box binding protein 1)

Down-regulated or lower (115):
- ABCB6 (ATP binding cassette subfamily B member 6 (LAN blood group))
- ACAT2 (acetyl-CoA acetyltransferase 2)
- ACSBG1 (acyl-CoA synthetase bubblegum family member 1)
- ADH5 (alcohol dehydrogenase 5 (class III), chi polypeptide)
- ADK (adenosine kinase)
- ADRB2 (adrenoceptor beta 2)
- AKR1C1 (aldo-keto reductase family 1 member C1)
- ANGEL2 (angel homolog 2)
- APBB2 (amyloid beta precursor protein binding family B member 2)
- APC2 (APC regulator of Wnt signaling pathway 2)
- APIP (APAF1 interacting protein)
- APMAP (adipocyte plasma membrane associated protein)
- ARHGAP33 (Rho GTPase activating protein 33)
- ARMC9 (armadillo repeat containing 9)
- ASRGL1 (asparaginase and isoaspartyl peptidase 1)
- ATP5MJ (ATP synthase membrane subunit j)
- ATP6V0A1 (ATPase H+ transporting V0 subunit a1)
- ATP6V1D (ATPase H+ transporting V1 subunit D)
- ATP9A (ATPase phospholipid transporting 9A)
- BCAT1 (branched chain amino acid transaminase 1)
- BFAR (bifunctional apoptosis regulator)
- BID (BH3 interacting domain death agonist)
- BLCAP (BLCAP apoptosis inducing factor)
- BMP3 (bone morphogenetic protein 3)
- BZW1 (basic leucine zipper and W2 domains 1)
- CA4 (carbonic anhydrase 4)
- CACYBP (calcyclin binding protein)
- CALCRL (calcitonin receptor like receptor)
- CCDC7 (coiled-coil domain containing 7)
- CD320 (CD320 molecule)
- CDC14B (cell division cycle 14B)
- CDC20 (cell division cycle 20)
- CDC40 (cell division cycle 40)
- CDK10 (cyclin dependent kinase 10)
- CDK2 (cyclin dependent kinase 2)
- CENPC (centromere protein C)
- CENPS (centromere protein S)
- CEP72 (centrosomal protein 72)
- CLCNKB (chloride voltage-gated channel Kb)
- CLEC7A (C-type lectin domain containing 7A)
- CTTN (cortactin)
- CYP2R1 (cytochrome P450 family 2 subfamily R member 1)
- CYP2W1 (cytochrome P450 family 2 subfamily W member 1)
- DHRS9 (dehydrogenase/reductase 9)
- DLEC1 (DLEC1 cilia and flagella associated protein)
- DNAJC9 (DnaJ heat shock protein family (Hsp40) member C9)
- DNTTIP2 (deoxynucleotidyltransferase terminal interacting protein 2)
- DSG2 (desmoglein 2)
- DTNB (dystrobrevin beta)
- EEF1A2 (eukaryotic translation elongation factor 1 alpha 2)
- EFCAB11 (EF-hand calcium binding domain 11)
- EIF5A (eukaryotic translation initiation factor 5A)
- ELAVL4 (ELAV like RNA binding protein 4)
- EML3 (EMAP like 3)
- EPAS1 (endothelial PAS domain protein 1)
- ERAL1 (Era like 12S mitochondrial rRNA chaperone 1)
- FAM149B1 (family with sequence similarity 149 member B1)
- FLJ42627 (uncharacterized LOC645644)
- FNDC3A (fibronectin type III domain containing 3A)
- FXYD7 (FXYD domain containing ion transport regulator 7)
- GFAP (glial fibrillary acidic protein)
- GH1 (growth hormone 1)
- GHR (growth hormone receptor)
- GHRHR (growth hormone releasing hormone receptor)
- GJB5 (gap junction protein beta 5)
- GOSR2 (golgi SNAP receptor complex member 2)
- GRN (granulin precursor)
- GTF3C2 (general transcription factor IIIC subunit 2)
- HBB (hemoglobin subunit beta)
- HDAC6 (histone deacetylase 6)
- HS6ST1 (heparan sulfate 6-O-sulfotransferase 1)
- IGFBP3 (insulin like growth factor binding protein 3)
- ITGB3 (integrin subunit beta 3)
- LAMA3 (laminin subunit alpha 3)
- LDAH (lipid droplet associated hydrolase)
- LGALS14 (galectin 14)
- MRPS16 (mitochondrial ribosomal protein S16)
- MSH6 (mutS homolog 6)
- NPBWR2 (neuropeptides B and W receptor 2)
- NPRL2 (NPR2 like, GATOR1 complex subunit)
- NR2F6 (nuclear receptor subfamily 2 group F member 6)
- NRF1 (nuclear respiratory factor 1)
- NRG1 (neuregulin 1)
- NUP133 (nucleoporin 133)
- PDGFRA (platelet derived growth factor receptor alpha)
- PMM2 (phosphomannomutase 2)
- PMPCA (peptidase, mitochondrial processing subunit alpha)
- PNLIPRP2 (pancreatic lipase related protein 2 (gene/pseudogene))
- POLD4 (DNA polymerase delta 4, accessory subunit)
- POP4 (POP4 ribonuclease P/MRP subunit)
- PTN (pleiotrophin)
- PTPN21 (protein tyrosine phosphatase non-receptor type 21)
- PYGL (glycogen phosphorylase L)
- RARB (retinoic acid receptor beta)
- RBM15B (RNA binding motif protein 15B)
- RFX5 (regulatory factor X5)
- RRP8 (ribosomal RNA processing 8)
- SDHB (succinate dehydrogenase complex iron sulfur subunit B)
- SEC63 (SEC63 protein translocation regulator)
- SH3BP5 (SH3 domain binding protein 5)
- SLC5A6 (solute carrier family 5 member 6)
- SMYD3 (SET and MYND domain containing 3)
- SNCA (synuclein alpha)
- SPP1 (secreted phosphoprotein 1)
- ST3GAL6 (ST3 beta-galactoside alpha-2,3-sialyltransferase 6)
- STIMATE (STIM activating enhancer)
- TCP11L1 (t-complex 11 like 1)
- TENT4A (terminal nucleotidyltransferase 4A)
- TMEM164 (transmembrane protein 164)
- TUBB6 (tubulin beta 6 class V)
- YJU2 (YJU2 splicing factor homolog)
- ZNF783 (zinc finger protein 783)
- ZNF79 (zinc finger protein 79)
- ZNHIT2 (zinc finger HIT-type containing 2)
- ZNHIT6 (zinc finger HIT-type containing 6)

Gene list: CPC014 ASC 24H-l-6307-10.0
